# Sivelestat (sodium tetrahydrate)_KATO III

Organism: Homo sapiens
Source: Harmonizome dataset Tahoe Therapeutics Tahoe 100M Perturbation Atlas
Set type: drug perturbation
Association: gene-drug perturbation associations by differential expression of gene following drug perturbation
Measurement: gene expression by RNA-seq

Sivelestat (sodium tetrahydrate) perturbation in KATO III cell line (Tahoe Therapeutics)

Increased expression (100):
- FGFR2 (fibroblast growth factor receptor 2)
- HSPA5 (heat shock protein family A (Hsp70) member 5)
- GMDS (GDP-mannose 4,6-dehydratase)
- HSP90B1 (heat shock protein 90 beta family member 1)
- CTNNB1 (catenin beta 1)
- CEMIP (cell migration inducing hyaluronidase 1)
- HYOU1 (hypoxia up-regulated 1)
- SPTBN1 (spectrin beta, non-erythrocytic 1)
- FNDC3B (fibronectin type III domain containing 3B)
- PDIA3 (protein disulfide isomerase family A member 3)
- MAML2 (mastermind like transcriptional coactivator 2)
- PDIA4 (protein disulfide isomerase family A member 4)
- ATXN1 (ataxin 1)
- FAT1 (FAT atypical cadherin 1)
- CANX (calnexin)
- AHNAK (AHNAK nucleoprotein)
- EZR (ezrin)
- ARHGAP32 (Rho GTPase activating protein 32)
- ITGA6 (integrin subunit alpha 6)
- LMO7 (LIM domain 7)
- MBNL2 (muscleblind like splicing regulator 2)
- CEMIP2 (cell migration inducing hyaluronidase 2)
- GFPT1 (glutamine--fructose-6-phosphate transaminase 1)
- AGAP1 (ArfGAP with GTPase domain, ankyrin repeat and PH domain 1)
- TBL1XR1 (TBL1X/Y related 1)
- PLEC (plectin)
- PDIA6 (protein disulfide isomerase family A member 6)
- ST14 (ST14 transmembrane serine protease matriptase)
- ZFAND3 (zinc finger AN1-type containing 3)
- BCL2L1 (BCL2 like 1)
- MACF1 (microtubule actin crosslinking factor 1)
- MYOF (myoferlin)
- ASPH (aspartate beta-hydroxylase)
- SEL1L (SEL1L adaptor subunit of SYVN1 ubiquitin ligase)
- PRKCA (protein kinase C alpha)
- SAMD12 (sterile alpha motif domain containing 12)
- ANXA2 (annexin A2)
- CTNND1 (catenin delta 1)
- MYH9 (myosin heavy chain 9)
- SH3RF1 (SH3 domain containing ring finger 1)
- ACTN4 (actinin alpha 4)
- LPP (LIM domain containing preferred translocation partner in lipoma)
- FLNB (filamin B)
- ANXA11 (annexin A11)
- RALGAPA2 (Ral GTPase activating protein catalytic subunit alpha 2)
- DNAJC3 (DnaJ heat shock protein family (Hsp40) member C3)
- CTNNA1 (catenin alpha 1)
- CEACAM5 (CEA cell adhesion molecule 5)
- CALR (calreticulin)
- PTPRK (protein tyrosine phosphatase receptor type K)
- BIRC6 (baculoviral IAP repeat containing 6)
- CAPN8 (calpain 8)
- ANKRD11 (ankyrin repeat domain 11)
- KLHL29 (kelch like family member 29)
- MSI2 (musashi RNA binding protein 2)
- STK24 (serine/threonine kinase 24)
- AKAP13 (A-kinase anchoring protein 13)
- AHR (aryl hydrocarbon receptor)
- ARHGAP26 (Rho GTPase activating protein 26)
- TNFRSF10B (TNF receptor superfamily member 10b)
- MECOM (MDS1 and EVI1 complex locus)
- RBM39 (RNA binding motif protein 39)
- LRBA (LPS responsive beige-like anchor protein)
- MTUS1 (microtubule associated scaffold protein 1)
- HSD17B12 (hydroxysteroid 17-beta dehydrogenase 12)
- YAP1 (Yes1 associated transcriptional regulator)
- RNF213 (ring finger protein 213)
- SETX (senataxin)
- EXOC4 (exocyst complex component 4)
- ARHGEF12 (Rho guanine nucleotide exchange factor 12)
- HUWE1 (HECT, UBA and WWE domain containing E3 ubiquitin protein ligase 1)
- KDM4C (lysine demethylase 4C)
- WWC1 (WW and C2 domain containing 1)
- EHBP1 (EH domain binding protein 1)
- PTPN12 (protein tyrosine phosphatase non-receptor type 12)
- CLTC (clathrin heavy chain)
- ASAP2 (ArfGAP with SH3 domain, ankyrin repeat and PH domain 2)
- USP9X (ubiquitin specific peptidase 9 X-linked)
- TES (testin LIM domain protein)
- KMT2C (lysine methyltransferase 2C)
- PGK1 (phosphoglycerate kinase 1)
- CDC42BPA (CDC42 binding protein kinase alpha)
- CTBP2 (C-terminal binding protein 2)
- TNRC18 (trinucleotide repeat containing 18)
- EXOC6B (exocyst complex component 6B)
- ITGB1 (integrin subunit beta 1)
- ETV6 (ETS variant transcription factor 6)
- YWHAZ (tyrosine 3-monooxygenase/tryptophan 5-monooxygenase activation protein zeta)
- SLC7A11 (solute carrier family 7 member 11)
- PRELID2 (PRELI domain containing 2)
- SEPTIN9 (septin 9)
- P4HB (prolyl 4-hydroxylase subunit beta)
- COBL (cordon-bleu WH2 repeat protein)
- STAT1 (signal transducer and activator of transcription 1)
- ARHGAP42 (Rho GTPase activating protein 42)
- SLCO1B3 (solute carrier organic anion transporter family member 1B3)
- MYO5B (myosin VB)
- UBE2H (ubiquitin conjugating enzyme E2 H)
- RAD51B (RAD51 paralog B)
- PACSIN2 (protein kinase C and casein kinase substrate in neurons 2)

Decreased expression (100):
- TMSB10 (thymosin beta 10)
- TPT1 (tumor protein, translationally-controlled 1)
- RPL35A (ribosomal protein L35a)
- PTMA (prothymosin alpha)
- RPS6 (ribosomal protein S6)
- FTL (ferritin light chain)
- RPL23 (ribosomal protein L23)
- RPS3 (ribosomal protein S3)
- RPS25 (ribosomal protein S25)
- RPS19 (ribosomal protein S19)
- RPS8 (ribosomal protein S8)
- GAPDH (glyceraldehyde-3-phosphate dehydrogenase)
- RPLP1 (ribosomal protein lateral stalk subunit P1)
- RPL26 (ribosomal protein L26)
- B2M (beta-2-microglobulin)
- RPL37A (ribosomal protein L37a)
- RPL19 (ribosomal protein L19)
- LOC102724023 (glutamine amidotransferase class 1 domain containing 3B)
- RPS12 (ribosomal protein S12)
- S100A9 (S100 calcium binding protein A9)
- EIF1 (eukaryotic translation initiation factor 1)
- RPL12 (ribosomal protein L12)
- RPL34 (ribosomal protein L34)
- RPS21 (ribosomal protein S21)
- RPL9 (ribosomal protein L9)
- HSP90AA1 (heat shock protein 90 alpha family class A member 1)
- RPS29 (ribosomal protein S29)
- S100A6 (S100 calcium binding protein A6)
- AREG (amphiregulin)
- RPS27A (ribosomal protein S27a)
- RPS24 (ribosomal protein S24)
- RPL36A (ribosomal protein L36a)
- RPL11 (ribosomal protein L11)
- S100P (S100 calcium binding protein P)
- IFI27 (interferon alpha inducible protein 27)
- RPS16 (ribosomal protein S16)
- RPS17 (ribosomal protein S17)
- RPS27 (ribosomal protein S27)
- RPLP2 (ribosomal protein lateral stalk subunit P2)
- RPL28 (ribosomal protein L28)
- HLA-A (major histocompatibility complex, class I, A)
- S100A10 (S100 calcium binding protein A10)
- RPL7A (ribosomal protein L7a)
- RPL38 (ribosomal protein L38)
- RPL8 (ribosomal protein L8)
- RPS14 (ribosomal protein S14)
- UQCRB (ubiquinol-cytochrome c reductase binding protein)
- ACTG1 (actin gamma 1)
- ARL6IP1 (ARL6 interacting reticulophagy regulator 1)
- RPL17-C18orf32 (RPL17-C18orf32 readthrough)
- RPL31 (ribosomal protein L31)
- PSMA7 (proteasome 20S subunit alpha 7)
- RPL30 (ribosomal protein L30)
- RPL18 (ribosomal protein L18)
- HLA-B (major histocompatibility complex, class I, B)
- RPS11 (ribosomal protein S11)
- COX4I1 (cytochrome c oxidase subunit 4I1)
- RPL36 (ribosomal protein L36)
- COXFA4 (cytochrome c oxidase associated subunit FA4)
- RPS13 (ribosomal protein S13)
- SERF2 (small EDRK-rich factor 2)
- RPL5 (ribosomal protein L5)
- EIF2S2 (eukaryotic translation initiation factor 2 subunit beta)
- RPS20 (ribosomal protein S20)
- RPL7 (ribosomal protein L7)
- SEC61G (SEC61 translocon subunit gamma)
- GNAS (GNAS complex locus)
- RPL13A (ribosomal protein L13a)
- RPS5 (ribosomal protein S5)
- RPL27 (ribosomal protein L27)
- ATP1B1 (ATPase Na+/K+ transporting subunit beta 1)
- RPL35 (ribosomal protein L35)
- RPL32 (ribosomal protein L32)
- HMGA1 (high mobility group AT-hook 1)
- IER3 (immediate early response 3)
- RPS10 (ribosomal protein S10)
- RPS23 (ribosomal protein S23)
- MYL12B (myosin light chain 12B)
- PPDPF (pancreatic progenitor cell differentiation and proliferation factor)
- RPLP0 (ribosomal protein lateral stalk subunit P0)
- TMSB4X (thymosin beta 4 X-linked)
- TMBIM1 (transmembrane BAX inhibitor motif containing 1)
- ATF5 (activating transcription factor 5)
- RPL39 (ribosomal protein L39)
- RACK1 (receptor for activated C kinase 1)
- LCN2 (lipocalin 2)
- RPL10A (ribosomal protein L10a)
- RPL37 (ribosomal protein L37)
- COX5A (cytochrome c oxidase subunit 5A)
- LMNA (lamin A/C)
- FAU (FAU ubiquitin like and ribosomal protein S30 fusion)
- IFITM3 (interferon induced transmembrane protein 3)
- CHCHD2 (coiled-coil-helix-coiled-coil-helix domain containing 2)
- ATP5F1E (ATP synthase F1 subunit epsilon)
- COX7B (cytochrome c oxidase subunit 7B)
- SRP14 (signal recognition particle 14)
- TFF2 (trefoil factor 2)
- DSTN (destrin, actin depolymerizing factor)
- MYL12A (myosin light chain 12A)
- NME2 (NME/NM23 nucleoside diphosphate kinase 2)
